# Mir205 Gland Self-Renewal Yap GSE124364 1

Organism: Mus musculus
Source: Enrichr library RNAseq Automatic GEO Signatures Mouse
Set type: genes differentially expressed between conditions of a GEO RNA-seq study

Up-regulated or higher (250):
AC244694.1, Acadl, Acadvl, Actb, Adissp, Afap1, Ak1, Aldh3a1, Aldoa, Anxa4, Aprt, Arih1, Arpc4, Atg12, Atic, Atp2a2, Atp6-ps, BC004004, BC030336, Bcar1, Bdh2, Bnip2, Bpnt1, Cacybp, Calm1,
Capza1, Casp12, Cav1, Cav2, Ccn1, Ccnd2, Cd24a, Cd44, Cd63, Cd9, Cda, Cdc42, Cdr2l, Cfl2, Chi3l1, Chordc1, Chst11, Chst15, Cldnd1, Clmp, Clptm1, Cobll1, Col6a1, Cox6a1, Cpne8,
Crip2, Crispld2, Csf1, Csrp1, Ctnnb1, Ctsa, Ctsb, Cyrib, Dazap2, Dcn, Ddr1, Degs1, Dkk3, Dpysl2, Dstn, Dusp1, Dusp6, Dusp7, Eef1a1, Eeig2, Egr1, Eif2b5, Eif4e, Enc1, Eno1,
Errfi1, Etnk1, Fabp4, Fam107b, Fam149a, Fermt2, Fgf1, Fhdc1, Fn1, Fos, Fst, Ftl1, Ftl1-ps1, Fzd2, Fzd7, Gabarap, Gabarapl1, Gem, Gfer, Gjb3, Gm20431, Gm20695, Gm21854, Gm28437, Gm4294,
Gm5898, Gm8730, Gm8797, Gnptab, Gpbp1, Grm8, Gsn, H3f3b, Hmox1, Hs3st1, Hsbp1, Hsd17b10, Hsp90aa1, Hspa8, Hspe1, Hyal1, Ifitm3, Ikzf4, Il1rap, Imp4, Inava, Itga6, Jade1, Jag2, Kank2,
Kif5c, Klhl9, Krt17, Krt5, Krt6a, Lamp2, Laptm4a, Lars2, Lcn2, Ldha, Lhfpl2, Lmna, Lrp1, Lsm7, Ltbp4, Lurap1, M6pr, Marcks, Mdh2, Mdm2, Mgrn1, Mid1-ps1, Mme, Moxd1, mt-Atp8,
mt-Co1, mt-Co2, mt-Co3, mt-Cytb, mt-Nd1, mt-Nd2, mt-Nd4, mt-Nd4l, mt-Nd5, Mtrnr2l7, Mtss1, Myadm, Nacc2, Ncam1, Nfatc1, Nfix, Nucb2, Osgin1, Ost4, Oxct1, Oxtr, Pcnx4, Pdk4, Pdp1, Pgpep1,
Phactr2, Phc2, Pitpnb, Plat, Pltp, Pmepa1, Ppp1r13l, Prelp, Prnp, Ptges3-ps, Ptpn14, Ptprj, Rbm3, Rbp1, Rest, Rflnb, Rnf4, Rpl10a-ps1, Rpl3-ps1, Rpl9, Runx1, Rusc2, S100a11, Scn7a, Sdhd,
Sel1l, Septin2, Serinc3, Serpine1, Sfn, Sgms2, Sgpp1, Shroom3, Sik1, Slc25a24, Slc30a4, Slc38a1, Slc43a3, Slc6a6, Smarcd1, Sorl1, Sox4, Srsf7, Taf13, Tbc1d9, Tecr, Tex47, Tgfb2, Tgoln1, Tle4,
Tm4sf1, Tmem170b, Tnfrsf12a, Tnpo1, Tppp3, Tpt1, Tram1, Trim59, Ttc9, Tuba1a, Txnrd1, Ubb-ps, Ube2b, Ube2j1, Ucp2, Uqcrfs1, Vasn, Vgll3, Vps26a, Ythdf1, Ywhaz, Zbtb20, Zbtb44, Zfp24, Zfp93

Down-regulated or lower (250):
Lin7b, Kalrn, Arhgap26, Yy2, Kit, Mical1, Aard, Ccdc24, Tbc1d8b, Gm20605, Dync1i1, Chl1, Wnt10b, Fbxl4, Ebf1, Srpk3, Morc2a, Unc13b, Nckap1l, Slc4a11, Clcn3, Fto, Antxrl, Gm9847, Rbpj-ps3,
Arhgap11a, Fzd1, Mapk8ip3, Alg3, Gnat2, Cxcl13, Madd, Rab11fip4, Evi2b, Donson, Hivep3, Tmem79, Gnal, Mief1, Mtbp, Mettl21c, Rln1, Polr2k, Gm8696, Eml5, Zfp512, Gm14869, Cdc6, Gpt, Adam1a,
GM28048, Ccl21a, Clgn, Gm12903, Col11a2, Tcf3, Gm17044, AW551984, Dll4, Gm12982, Gm12057, Wdr83, Nsun6, Ahcy, Gdap1l1, Dnah7c, Rpl3l, Tnc, Tet2, Ccr3, Uspl1, Gm13525, Cdhr1, Mlh1, Gm9726,
Scamp5, Pzp2, Rec8, Psca, Myo9b, GM10702, Lpar5, Pram1, Arid5b, Casz1, Zbtb7c, Hmcn2, Duxf5, B3galt2, Rad54l2, Iqck, Palm3, Rgs21, Vrk3, Tmem236, Cd68, Dnah1, Araf, Rpl3, Pde4dip,
Pcdhb6, Plcg2, Rasl11b, Mkrn2, Spata6, Col14a1, Nccrp1, Stom, Aebp1, Hydin, Dvl1, Dipk1b, Snapc4, Gm14853, Gm10146, Kbtbd4, Neurl4, Chd5, Kif13b, Sema6a, Tnnt2, Cpsf4, Trbc2, Mdn1, Use1,
Gm27006, Gpr27, Vil1, 6430550D23Rik, Pcid2, Marchf3, Rpusd3, Dtl, Gm21969, 2610318N02Rik, Dgat1, Apol8, 2410004B18Rik, Rrp7a, Troap, Apol7b, Ncor1, Epha1, Pcdhga8, Zfp965, Ccdc121rt3, Coq10a, Cldn1, Rpain, Wscd1,
Gm9958, Syndig1, Large1, Srek1, Trem2, Ccdc88c, Lrrc4, Tas2r108, Myo10, Abcc8, Zfp747l1, Sin3a, Ubald2, Sbno2, Slc6a17, Icam4, Slc10a1, Smc5, Klrg2, Mki67, Serpina3g, Acsl4, Pdzd9, Riox2, Nova1,
Efnb2, Serpina3i, Wdr27, Las1l, Zfp949, Sned1, Il1rl2, Gpr132, Shroom2, Glrx2, Kif26b, Cblb, Trnau1ap, Stmn1, Cars1, Zfp11, Chd2, Ankrd49, Megf10, Proca1, Tasp1, Cmah, Cyb561d1, Ogt, Atp13a1,
Il25, Gm13597, Syne2, Zbtb48, Dzip3, Cdhr3, Pdxdc1, Cys1, Serpina3n, Fbxo7, Tnn, Rpl10-ps1, Exoc7, Timm22, Gm6238, Aqp9, Tcte2, Hsh2d, Nbas, Aagab, Mnd1, Gm15187, Pth1r, Cxxc4, Stat1,
Fancc, Rarb, Meiob, Whrn, Slc19a1, Chid1, Ttll3, Slco4a1, Anxa9, Itga2, Zfp112, Kpna2rt, Fam193a, Pkd1l3, Gm10617, Garin4, Trmt13, Anp32b, Kcnc4, Gm128, Enah, Alox15, Setd6, Serpina3h, Entpd5

Study: GSE124364
